Organism: Homo sapiens
Source: Harmonizome dataset Tahoe Therapeutics Tahoe 100M Perturbation Atlas
Set type: drug perturbation
Association: gene-drug perturbation associations by differential expression of gene following drug perturbation
Measurement: gene expression by RNA-seq

Increased expression (100):
- IGFBP3 (insulin like growth factor binding protein 3)
- PABPC1 (poly(A) binding protein cytoplasmic 1)
- HSP90AA1 (heat shock protein 90 alpha family class A member 1)
- VIM (vimentin)
- SRRM2 (serine/arginine repetitive matrix 2)
- APLP2 (amyloid beta precursor like protein 2)
- BAIAP2L1 (BAR/IMD domain containing adaptor protein 2 like 1)
- NDRG1 (N-myc downstream regulated 1)
- UBC (ubiquitin C)
- KTN1 (kinectin 1)
- GAPDH (glyceraldehyde-3-phosphate dehydrogenase)
- MAP4K4 (mitogen-activated protein kinase kinase kinase kinase 4)
- SMAD3 (SMAD family member 3)
- EFNA5 (ephrin A5)
- JMJD1C (jumonji domain containing 1C)
- LDHA (lactate dehydrogenase A)
- ATP2B4 (ATPase plasma membrane Ca2+ transporting 4)
- LMTK2 (lemur tail kinase 2)
- HSP90AB1 (heat shock protein 90 alpha family class B member 1)
- TRIO (trio Rho guanine nucleotide exchange factor)
- PARD3 (par-3 family cell polarity regulator)
- UBA6 (ubiquitin like modifier activating enzyme 6)
- MBNL1 (muscleblind like splicing regulator 1)
- HSPD1 (heat shock protein family D (Hsp60) member 1)
- MED13L (mediator complex subunit 13L)
- NFAT5 (nuclear factor of activated T cells 5)
- TRRAP (transformation/transcription domain associated protein)
- ADAM9 (ADAM metallopeptidase domain 9)
- PTK2 (protein tyrosine kinase 2)
- HSPA8 (heat shock protein family A (Hsp70) member 8)
- GRB10 (growth factor receptor bound protein 10)
- MSN (moesin)
- RUNX1 (RUNX family transcription factor 1)
- ASAP1 (ArfGAP with SH3 domain, ankyrin repeat and PH domain 1)
- RPS12 (ribosomal protein S12)
- RICTOR (RPTOR independent companion of MTOR complex 2)
- GLS2 (glutaminase 2)
- MACF1 (microtubule actin crosslinking factor 1)
- TPM3 (tropomyosin 3)
- ATP2B1 (ATPase plasma membrane Ca2+ transporting 1)
- RPS3 (ribosomal protein S3)
- LRRFIP1 (LRR binding FLII interacting protein 1)
- PKM (pyruvate kinase M1/2)
- MCL1 (MCL1 apoptosis regulator, BCL2 family member)
- DSCAM (DS cell adhesion molecule)
- SEMA3C (semaphorin 3C)
- RPL7 (ribosomal protein L7)
- PCBP2 (poly(rC) binding protein 2)
- MYH9 (myosin heavy chain 9)
- TXNIP (thioredoxin interacting protein)
- HIVEP2 (HIVEP zinc finger 2)
- DIAPH1 (diaphanous related formin 1)
- B2M (beta-2-microglobulin)
- MBOAT2 (membrane bound glycerophospholipid O-acyltransferase 2)
- MUC17 (mucin 17, cell surface associated)
- TGM2 (transglutaminase 2)
- ERBIN (erbb2 interacting protein)
- ARIH1 (ariadne RBR E3 ubiquitin protein ligase 1)
- RCOR1 (REST corepressor 1)
- PRRC2C (proline rich coiled-coil 2C)
- RNASE1 (ribonuclease A family member 1, pancreatic)
- ZSWIM6 (zinc finger SWIM-type containing 6)
- SPTBN1 (spectrin beta, non-erythrocytic 1)
- SIK3 (SIK family kinase 3)
- MKLN1 (muskelin 1)
- CSNK1A1 (casein kinase 1 alpha 1)
- CHST11 (carbohydrate sulfotransferase 11)
- RPL7A (ribosomal protein L7a)
- RALGPS2 (Ral GEF with PH domain and SH3 binding motif 2)
- KMT2E (lysine methyltransferase 2E (inactive))
- RACK1 (receptor for activated C kinase 1)
- RIOK3 (RIO kinase 3)
- AKAP13 (A-kinase anchoring protein 13)
- EXT1 (exostosin glycosyltransferase 1)
- FMNL2 (formin like 2)
- RPS8 (ribosomal protein S8)
- EIF1 (eukaryotic translation initiation factor 1)
- GDA (guanine deaminase)
- CAPZA2 (capping actin protein of muscle Z-line subunit alpha 2)
- SON (SON DNA and RNA binding protein)
- EIF5 (eukaryotic translation initiation factor 5)
- PPFIBP1 (PPFIB scaffold protein 1)
- HERC4 (HECT and RLD domain containing E3 ubiquitin protein ligase 4)
- PIP4K2A (phosphatidylinositol-5-phosphate 4-kinase type 2 alpha)
- SETD5 (SET domain containing 5)
- PLEC (plectin)
- HNRNPA1 (heterogeneous nuclear ribonucleoprotein A1)
- POTEF (POTE ankyrin domain family member F)
- SP3 (Sp3 transcription factor)
- NPM1 (nucleophosmin 1)
- CTBP2 (C-terminal binding protein 2)
- SMURF1 (SMAD specific E3 ubiquitin protein ligase 1)
- CTNNB1 (catenin beta 1)
- BNIP3L (BCL2 interacting protein 3 like)
- PPP6R3 (protein phosphatase 6 regulatory subunit 3)
- NRIP1 (nuclear receptor interacting protein 1)
- SLC25A37 (solute carrier family 25 member 37)
- YAP1 (Yes1 associated transcriptional regulator)
- SMG1 (SMG1 nonsense mediated mRNA decay associated PI3K related kinase)
- AHR (aryl hydrocarbon receptor)

Decreased expression (100):
LAMB3, LMO7, CD55, ARPC1B, TPT1, TM4SF1, RABGEF1, TMSB10, DHRS9, F3, PLAUR, CALM2, SACK1A, AKAP12, KLK10, ITGA2, LAMA4, PTMA, CEACAM6, ARPC1A, RPL35A, TPM4, S100A4, YWHAZ, AHNAK,
RPL34, ZMYND8, GNAS, KDM3A, RRBP1, TMEM263, KLF6, NPSR1, BZW1, SLC35F3, PTPRR, LAMC2, SDC4, FUT8, CEACAM5, TXNRD1, FERMT1, RPS21, HSPA5, GCC2, DSG2, RPS24, DENND2C, HDLBP, MIDN,
RAD21, IFI16, ANTXR2, ARFGEF2, CD59, ITGB1, THBD, AHNAK2, ARL6IP1, SKAP2, COL17A1, SERPINB1, MYL12A, RIGI, IQGAP1, TGFA, GPRC5A, DIAPH2, EGR1, NHERF2, ARF4, PARP14, EZR, NPC1, STAG2,
LY6E, SMC3, DDX50, MYL12B, AK1, WSB1, SMNDC1, PITPNC1, CD2AP, EIF2AK3, ZBTB20, PLAT, RABGAP1L, DDX60L, PRSS3, SAMD9, RSL1D1, IFI6, SEMA4B, NT5C2, SAV1, PERP, DNTTIP1, THSD4, SENP5

Gene set: LY-2584702 (tosylate salt)_AsPC-1
LY-2584702 (tosylate salt) perturbation in AsPC-1 cell line (Tahoe Therapeutics)
